Organism: Homo sapiens
Source: CM4AI KOLF21J CRISPRi Gene Perturbation Atlas, Harmonizome

Up-regulated genes (264):
NALF2, TGM6, ABCA10, SPEM2, C7, EHD4, S100A1, FSCN1, NPAS4, ZNF784, HGD, CREG2, DRD3, SP6, ACER1, CCN6, STOML2, L3MBTL1, THADA, LGALS4, P2RY6, AZGP1, TEX13B, ERVW-1, PTPRH,
GLYAT, PTPN7, OCM2, ASB18, TAF7L, AFM, SLC3A2, LTA, CAPSL, DHX32, IFT22, TAS2R19, PRDM13, CLEC16A, CLEC18A, ELOVL2, IFNK, UNC45B, HPR, POU4F1, SELP, GH1, NPIPB5, AKR1C2, HNF4A,
ATP1A4, SLC6A1, PAPOLB, HOMER3, ADRB3, IL1A, COXFA4L3, SLC6A4, AMPH, SPMAP2, KHDC1L, TARS1, UGT2B7, AANAT, ZNF593OS, RBBP8NL, NOTCH2NLB, OLFM4, CCDC106, GJB4, C3orf80, CXCR4, SLC22A10, EDN2, KRABD1,
ZNF728, MUC20, SEPTIN14, IL21R, NLRP8, SKAP2, CFAP410, OR2B6, EPHB3, CLTB, CXCR6, GJA3, ABCA6, PRDM9, ECM1, BTRC, IL34, KCNT1, CLXN, KDM4B, ERV3-1, DDC, SPAM1, TMIGD2, CCL15,
PPP1R3G, HTR3E, FAM174A, CD53, GBX2, NKX6-2, PPP1R13B, FGF9, OLFML1, LRRC15, CPT1A, FAM3D, HS3ST6, GALR3, GPR68, KHDC3L, TUBA3D, MSX1, CXCR5, STMP1, RRM2, PTH2, CRHBP, KCNK9, MEPE,
TMED6, MMP1, PTGS1, C11orf96, C9orf57, AKR7A3, KCNS1, HIGD1C, CABP7, ALLC, LOXL4, ATXN7, CPAMD8, CCN3, NPIPA8, ARL5C, CASP2, CATSPER3, ANKRD2, CLEC4D, GJA4, CPLX4, HTR6, C1GALT1C1L, CLDN22,
CLEC18C, HPN, PRKRIP1, PDE11A, ACTA1, OTUD6A, MYL10, HHIPL2, NKD2, REEP1, TMPRSS12, SP7, GCOM1, GSTM5, CAMK2A, PHKB, ABCG5, ZP2, RP2, BHMT, SNAI2, CCDC9B, PRKAB1, FRMD4B, HSF2BP,
RSPO3, RTL5, PLD6, CRTC1, SDS, NLRP6, KLK11, CRYBB2, SMLR1, LGI1, F8A1, HGFAC, GDF7, EGR2, RD3, BABAM1, ZNF718, RANBP10, MFAP4, LEFTY2, NXPH4, ICAM5, NRXN2, FBLN5, TREH,
BTBD10, PCDHGB1, TEX36, PGBDF, SLC25A51, ROPN1, OR7C1, IGFBP1, MAGEA2, ARL13A, CMYA5, BTBD8, GPR31, AQP8, POTEF, APOA5, H2AC17, EIF2AK4, SRGN, NFAM1, NOVA2, BPIFC, FBLN7, CEACAM8, CIMIP3,
DNAJB13, C5orf52, ATP2B3, HNRNPH1, ADAM18, ELAVL2, C8orf89, CCDC42, KLK6, UBAP1L, PHOX2A, QRSL1, PAX5, CRYBB3, CD300A, FIBIN, OXA1L, CAPN14, CREB3L4, MDM4, PRSS37, ASB12, AGR2, GRIN3B, C11orf87,
SH3TC1, GOLGA8N, COL6A6, SLC35G5, CA5A, CFB, TSPO2, LOC124906010, SFRP1, CBX8, ARAP1, LYL1, FAM90A26, WFDC6

Silenced gene: WSB1
